Organism: Homo sapiens
Source: Enrichr library HDSigDB Human 2021
Set type: gene signatures collected for Huntington's disease research
Resource: https://www.hdinhd.org/

Genes (28):
- ABCA1 (ATP binding cassette subfamily A member 1)
- ADGRG1 (adhesion G protein-coupled receptor G1)
- ARHGAP12 (Rho GTPase activating protein 12)
- ARHGAP5 (Rho GTPase activating protein 5)
- CABLES1 (Cdk5 and Abl enzyme substrate 1)
- CHST7 (carbohydrate sulfotransferase 7)
- CST3 (cystatin C)
- ETV5 (ETS variant transcription factor 5)
- EYA4 (EYA transcriptional coactivator and phosphatase 4)
- FADS1 (fatty acid desaturase 1)
- IL18 (interleukin 18)
- ITGA6 (integrin subunit alpha 6)
- ITGB5 (integrin subunit beta 5)
- JAM2 (junctional adhesion molecule 2)
- LRRC8A (leucine rich repeat containing 8 VRAC subunit A)
- MERTK (MER proto-oncogene, tyrosine kinase)
- NPL (N-acetylneuraminate pyruvate lyase)
- PMP22 (peripheral myelin protein 22)
- RNF180 (ring finger protein 180)
- SALL1 (spalt like transcription factor 1)
- SALL3 (spalt like transcription factor 3)
- SLC1A3 (solute carrier family 1 member 3)
- SPIRE1 (spire type actin nucleation factor 1)
- TLR3 (toll like receptor 3)
- TMEM100 (transmembrane protein 100)
- TMEM144 (transmembrane protein 144)
- TRIM47 (tripartite motif containing 47)
- TSPAN7 (tetraspanin 7)

Set: Genes Common In Microglia And Astrocytes PMID24316888
Study: PMID:24316888
